CPC012 HCC515 6H-ossk 645668-10.0
Homo sapiens, Enrichr library LINCS L1000 Chem Pert

Set type: genes differentially expressed after treatment with a drug or compound
Resource: https://clue.io/

Up-regulated or higher (51):
HDAC6 ALDH18A1 ALDOB CBLL1 UTP14A CD44 ARID5B DNAJC4 AMDHD2 SYNGR3 AKAP8L EPB41L2 CHRNA2 CA4 FASTKD1 CEP97 CORO1A KLHL21 HSPH1 DLG1 EP300 DNAJC9 DPM2 ABCA1 ADRA1A
NREP CASKIN2 HUS1 YRDC PTK2B RITA1 KIF18B DTL ATP6V0E2 POLD4 HSP90B1 TMEM258 DMWD SMC1A LYRM1 AMZ2 ERG MTERF3 CLN3 PHGDH AK2 KATNA1 DICER1 IGHM ZNF586
CFH

Down-regulated or lower (43):
- DLEC1 (DLEC1 cilia and flagella associated protein)
- PODXL (podocalyxin like)
- CAPN9 (calpain 9)
- HLA-DRA (major histocompatibility complex, class II, DR alpha)
- COCH (cochlin)
- ACAA1 (acetyl-CoA acyltransferase 1)
- AKR1C1 (aldo-keto reductase family 1 member C1)
- SLC38A6 (solute carrier family 38 member 6)
- NPR2 (natriuretic peptide receptor 2)
- NALF2 (NALCN channel auxiliary factor 2)
- MAP1A (microtubule associated protein 1A)
- ARHGAP33 (Rho GTPase activating protein 33)
- PCLAF (PCNA clamp associated factor)
- NOLC1 (nucleolar and coiled-body phosphoprotein 1)
- FPGS (folylpolyglutamate synthase)
- ZNF862 (zinc finger protein 862)
- GATA1 (GATA binding protein 1)
- SERPINB3 (serpin family B member 3)
- TMEM230 (transmembrane protein 230)
- ALOX5AP (arachidonate 5-lipoxygenase activating protein)
- CDC14B (cell division cycle 14B)
- PLEKHH3 (pleckstrin homology, MyTH4 and FERM domain containing H3)
- BEX4 (brain expressed X-linked 4)
- ATP2B3 (ATPase plasma membrane Ca2+ transporting 3)
- COPS8 (COP9 signalosome subunit 8)
- ZNF821 (zinc finger protein 821)
- SQLE (squalene epoxidase)
- NRF1 (nuclear respiratory factor 1)
- HBB (hemoglobin subunit beta)
- ASPN (asporin)
- CCDC33 (coiled-coil domain containing 33)
- CALM1 (calmodulin 1)
- CADM4 (cell adhesion molecule 4)
- SRC (SRC proto-oncogene, non-receptor tyrosine kinase)
- ABCA6 (ATP binding cassette subfamily A member 6)
- ITGBL1 (integrin subunit beta like 1)
- PEA15 (proliferation and apoptosis adaptor protein 15)
- ZNF83 (zinc finger protein 83)
- CRHR1 (corticotropin releasing hormone receptor 1)
- RNASEH2A (ribonuclease H2 subunit A)
- ITCH (itchy E3 ubiquitin protein ligase)
- SNAPC3 (small nuclear RNA activating complex polypeptide 3)
- CCDC40 (coiled-coil domain 40 molecular ruler complex subunit)
